CROCC
Homo sapiens, CM4AI KOLF21J CRISPRi Gene Perturbation Atlas, Harmonizome

Up-regulated genes (229):
ABLIM1, ABRAXAS2, AFG2B, AKNAD1, ALDH1A3, ALDH3B1, ALDH3B2, AMBP, AMN1, ANKLE1, ANO7, APOL6, ARSI, ASB10, ATOH7, ATP13A2, AVPI1, B3GNT3, C1orf105, C1orf87, C2orf80, C3AR1, C5orf46, C6orf118, C8B,
CABCOCO1, CACNA2D4, CALHM1, CBFA2T3, CBY2, CCDC194, CCDC27, CCN5, CD99, CDH19, CDH22, CDHR4, CDX2, CGB7, CHD9NB, CHST5, CLEC4E, CLXN, CPO, CST11, CXCR2, CXCR5, CYP26C1, CYP2E1, CYP2F1,
CYP4A11, DBH, DENR, DLK2, DMRTB1, DMRTC1B, DNAAF6, DQX1, DUSP10, EDN3, EIF4E2, ELAVL4, EMCN, ENTPD2, EPHA5, ERVV-2, ERVW-1, EVPL, FAM228A, FAM43A, FGB, FGF6, FKBP1C, FTSJ3, FZD1,
GARIN1A, GBP3, GFER, GGN, GJB1, GLI1, GLOD5, GOLGA8J, GPR31, GSTT4, GTF2F2, GTF2H4, H3C14, HAVCR1, HEMGN, HHATL, HIVEP3, HKDC1, HOXC6, HSD17B1, IGF2, IRAG2, IRX1, ITGB3, KNTC1,
KRT80, LAMB3, LBX2, LCN15, LDHC, LILRB3, LLGL2, LOC102724877, LOC112694756, LRRC3C, LRRC74B, LY6G5C, LZTS1, MBL2, MEIS1, METTL1, MISP, MLN, MPIG6B, MRM2, MT1X, MUC22, MUCL3, MYH13, NAA11,
NACA2, NFE2, NIPAL4, NLRP9, NMB, NPFF, NSDHL, NSG2, NT5DC4, NTRK2, OR13G1, OR2AG1, OR52N4, OR7C1, ORC2, OTUD6A, PABPC1L2B, PCBP3, PCDHGB4, PEAR1, PGM2, PHF19, PHF23, PLCD3, PLCXD3,
PLCZ1, PMEL, POLD2, POLDIP3, PPL, PPP1R3C, PTGS1, PTPRB, RAB34, RAX, RGS4, RGS8, RHOXF2, RPL27, RPL35A, RTBDN, S100B, SCGB3A1, SCN10A, SIGLEC1, SIGLEC10, SIX2, SLC10A6, SLC22A24, SLC23A3,
SLC25A45, SLC26A6, SLC28A2, SLC36A3, SLC6A19, SLCO1C1, SLFN12L, SLX4IP, SMIM22, SMIM43, SMPX, SNTN, SPATA17, SPATA31E1, SPDYE8, SPINT2, SPMAP2L, SPMIP8, ST8SIA4, STRC, STYXL2, SULT1A3, SULT2A1, SYCP1, TAF15,
TAF9B, TEAD1, TLR2, TMEM100, TMEM156, TMEM178A, TMEM238L, TMIGD3, TMOD4, TMPRSS11A, TMPRSS11F, TNFRSF6B, TNFSF15, TPH1, TRIM50, TRPM2, TSPAN32, TTC22, TTC9B, TTLL8, UGT2B17, USH1G, USP13, ZAN, ZBED6,
ZC3H12D, ZNF222, ZNF436, ZNF503
